# GSE124375_13_v_0_chd2_mouse

Organism: Mus musculus (genes given as human orthologs)
Source: Harmonizome dataset RummaGEO Gene Perturbation Signatures
Set type: gene perturbation
Association: gene-gene perturbation associations by differential expression of genes across RNA-seq samples from NCBI GEO
Measurement: gene expression by RNA-seq

mef wt pregnancy ko vs e13.5 mef matched chd2+/ cross (RummaGEO, )

Increased expression (1371):
AASDHPPT, ABCA5, ABCB1, ABCC1, ABCE1, ABCG2, ABHD13, ABI1, ABL2, ABRACL, ACADM, ACBD5, ACOT7, ACOT9, ACOX1, ACSL4, ACTN1, ACTR10, ACTR2, ACTR3, ACYP2, ADAM9, ADAMTS5, ADGRG6, ADK,
ADSS2, AEBP2, AEN, AFDN, AFG2A, AFTPH, AGA, AGPAT5, AGPS, AHNAK, AIF1L, AIG1, AK1, AK6, AKAP12, AKIRIN1, AKIRIN2, ALKBH8, ANKRD1, ANKRD12, ANKRD13C, ANKRD50, ANO3, ANP32B, ANP32E,
ANXA1, ANXA3, ANXA5, ANXA7, AP1S2, AP3M1, AP3S1, APBB2, APC, APH1B, API5, APOO, ARAP2, ARFGEF1, ARFIP1, ARHGAP22, ARHGAP24, ARHGAP29, ARHGAP5, ARHGDIB, ARHGEF28, ARID4A, ARIH1, ARL5A, ARL5B,
ARL8B, ARMC1, ARMCX1, ARPC2, ARPC3, ARPC5, ASAH1, ASDURF, ASF1A, ASS1, ATAD1, ATE1, ATF2, ATP13A3, ATP1B1, ATP2B1, ATP5MK, ATP5PB, ATP5PF, ATP6AP2, ATP6V0B, ATP6V0E1, ATP6V1A, ATP6V1B2, ATP6V1C1,
ATP6V1D, ATP6V1E1, ATP6V1G1, ATP6V1H, AVL9, AXL, AZIN1, B3GALT1, B3GNT5, BASP1, BCAP29, BCAP31, BCAS2, BCLAF1, BDNF, BDP1, BICD1, BID, BLCAP, BLOC1S2, BLTP3B, BMAL1, BMI1, BMPR2, BNIP2,
BNIP3L, BOD1L1, BOLA3, BPNT1, BRIX1, BROX, BSG, BTF3, BTF3L4, BUD31, BZW1, C18orf32, C18orf54, C19orf33, C1orf52, C1QL2, C3orf38, C6orf141, C7orf25, C9orf40, C9orf72, C9orf85, CA10, CA5B, CAAP1,
CAB39, CACUL1, CACYBP, CALD1, CALM2, CAMK2D, CANX, CAPZA1, CAPZA2, CAPZB, CAST, CAV1, CAV2, CCAR1, CCDC127, CCDC137, CCDC47, CCDC59, CCDC90B, CCDC93, CCN2, CCND2, CCNE2, CCNG1, CCNH,
CCNT1, CCNYL1, CCT3, CCT4, CCT7, CCT8, CD109, CD24, CD44, CD80, CD81, CDC14B, CDC27, CDC40, CDC42EP3, CDC42SE2, CDC50A, CDC73, CDH2, CDH6, CDIPT, CDK17, CDK6, CDKAL1, CDKL2,
CDKN1A, CDV3, CELF4, CEP170, CEP290, CEP295NL, CEP57, CERS5, CERS6, CERT1, CETN2, CFAP418, CFAP69, CFDP1, CFL2, CFLAR, CGGBP1, CGNL1, CGRRF1, CHCHD1, CHCHD4, CHD1, CHIC1, CHIC2, CHM,
CHMP1B, CHMP3, CHMP4C, CHMP5, CHORDC1, CHUK, CIDEA, CIRSR, CISD2, CITED2, CLBA1, CLCN5, CLDN12, CLOCK, CLTA, CNEP1R1, CNIH1, CNIH4, CNOT6, CNOT7, CNTF, COBLL1, COCH, COL19A1, COL4A5,
COL8A1, COMMD3, COMMD8, COPS2, COPS5, COQ10B, COQ3, COX16, COX20, COX7A2L, CPA6, CPE, CPEB1, CPEB2, CPEB4, CPNE3, CPNE8, CRBN, CREB5, CRIM1, CRIP2, CRIPT, CRK, CRLS1, CRNKL1,
CRYAB, CRYZL1, CSNK1A1, CSNK1G1, CSNK1G3, CSTB, CTDSPL2, CTNNA1, CTNND2, CTTNBP2NL, CUL2, CUL5, CWC15, CWC27, CYB5D2, CYCS, CYLD, CYP1B1, CYRIB, DAAM1, DBT, DCAF13, DCAF17, DCTN4, DCUN1D1,
DCUN1D3, DDAH1, DDIAS, DDIT4L, DDX10, DDX18, DDX21, DDX39A, DDX46, DDX52, DDX6, DEGS1, DEK, DENR, DESI2, DGKH, DHX15, DHX36, DHX9, DIAPH2, DIMT1, DIPK2A, DLAT, DLD, DLG1,
DNAAF10, DNAJA1, DNAJA2, DNAJB4, DNAJB6, DNAJC13, DNAJC2, DNAJC21, DNAJC8, DNM1L, DNTTIP2, DOCK4, DPH3, DPY19L4, DRAM2, DRG1, DSTN, DUSP11, DUSP3, DYNC1I2, DYNC1LI2, DYNLRB1, DYNLT3, E2F5, E2F6,
EBNA1BP2, EDA2R, EEA1, EED, EEF1B2, EEF1E1, EFEMP1, EFR3A, EI24, EIF1AX, EIF2A, EIF2B3, EIF2S1, EIF3A, EIF3E, EIF3L, EIF4B, EIF4E, EIF5, EIF5A2, EIF5B, ELL2, ELOC, ELOVL4, EMC2,
EMC7, EMSY, ENC1, EPHA2, EPHX1, ERCC5, ERLIN2, ESF1, ETF1, ETFRF1, EXOC2, EXOC4, EXOC5, EXOSC1, EXOSC9, F2R, FAM111A, FAM120A, FAM13B, FAM162A, FAM171B, FAM199X, FAM3C, FAM91A1, FASTKD2,
FASTKD5, FAT1, FBL, FBXO11, FBXO22, FBXO30, FBXO33, FCER2, FERMT2, FEZ1, FEZ2, FGD3, FGF7, FHL1, FHL2, FILIP1L, FIZ1, FKTN, FLNB, FLRT2, FLT4, FNDC3B, FNIP1, FOXG1, FOXJ3,
FPGT, FRS2, FUNDC1, FXR1, FXYD5, FYTTD1, G3BP2, GABARAP, GABARAPL2, GABRA1, GABRA4, GADD45B, GASK1B, GATAD1, GCLC, GCSH, GDI2, GEMIN6, GET3, GGH, GGNBP2, GGPS1, GHITM, GHRL, GINM1,
GLMN, GLRX3, GLS, GMFB, GMPS, GNAI1, GNAI3, GNAQ, GNG12, GNG5, GNL2, GNL3, GNL3L, GNPDA1, GNPNAT1, GOLGA4, GPD2, GPRASP3, GPRC5A, GPX8, GREM1, GRHL3, GRIA3, GRM2, GRPEL2,
GSK3B, GSKIP, GSTO1, GTF2A2, GTF2H1, GTPBP4, GULP1, GXYLT1, HAPSTR1, HAUS3, HAUS6, HBEGF, HBS1L, HCCS, HDAC2, HDIP1, HECW1, HERC4, HIKESHI, HK2, HMGA2, HMGCLL1, HNRNPA0, HNRNPA1, HNRNPA2B1,
HNRNPC, HNRNPK, HNRNPLL, HNRNPM, HNRNPU, HOMER1, HOXB9, HS2ST1, HS6ST2, HSBP1, HSD17B12, HSD17B7, HSP90AA1, HSPA4, HSPA4L, HSPA9, HSPBAP1, HSPD1, HSPH1, HTR1B, HTR2A, HYCC2, ICA1L, IER3IP1, IFI30,
IFRD1, IFT25, IGSF9B, IMPA1, IMPACT, INHBA, INIP, IPO7, IQGAP1, IRAK1BP1, ISCA2, IST1, ITGAV, ITGB1, ITPRIPL2, IWS1, JADE1, JAM2, JPH2, KBTBD2, KCMF1, KCNAB1, KCTD11, KCTD9, KDR,
KDSR, KIDINS220, KIF1B, KIF2A, KIF5B, KLF6, KLF7, KLHL2, KLHL28, KLRG2, KNOP1, KPNA1, KPNA4, KRAS, KRIT1, KRR1, KTN1, LACTB2, LAMB1, LAMP1, LAMP2, LAPTM4A, LARP4, LASP1, LATS1,
LDAH, LENG1, LEPROTL1, LHFPL1, LIMCH1, LIN7C, LITAF, LMBRD2, LNPEP, LOX, LPAR6, LPP, LRCH2, LRIF1, LRPPRC, LRRC28, LRRC58, LRRC8C, LRRC8D, LRRFIP1, LRRFIP2, LRRN4CL, LSM1, LSM5, LSM6,
LTAP1, LUC7L3, LUZP1, LYAR, LYRM2, LYSET, MAFK, MAGOHB, MAGT1, MAK16, MAML2, MAMLD1, MAN1A1, MANEA, MANF, MAOA, MAP1B, MAP2K4, MAP3K2, MAP3K20, MAP3K7CL, MAP4K5, MAPK1, MAPK6, MAPKAPK3,
MAPRE1, MARCHF5, MARK3, MASP1, MAT2A, MBNL1, MBNL2, MCL1, MCTS1, MDM2, MDN1, ME1, ME2, MED13, MED17, MED28, MED7, MEMO1, METAP1, METAP2, METTL16, METTL6, MEX3C, MFAP3L, MFF,
MFN1, MFSD1, MGAT2, MICOS10, MICU3, MIER1, MIMS1, MINDY3, MIX23, MKLN1, MLLT11, MLLT3, MMACHC, MMADHC, MMGT1, MMP16, MOB1A, MOB4, MOSMO, MOSPD1, MOSPD2, MPHOSPH10, MPHOSPH8, MPLKIP, MRPL1,
MRPL19, MRPL33, MRPL45, MRPL47, MRPS15, MRPS18B, MRPS21, MRPS22, MRPS27, MRPS33, MRPS9, MSN, MTCH2, MTDH, MTM1, MTPN, MTREX, MUSTN1, MYADM, MYBL1, MYH9, MYNN, MYO10, MYOF, MZT1,
NAA15, NAA16, NAA20, NAA25, NAA30, NAA50, NABP1, NADK, NAF1, NAP1L1, NAP1L5, NBEA, NBEAL1, NCBP2, NCKAP1, NCOA4, NDUFA12, NDUFAF4, NDUFB1, NDUFB3, NDUFC1, NDUFV2, NECTIN3, NEGR1, NEK7,
NEMF, NGF, NHLRC3, NID1, NIP7, NIPA2, NIPAL1, NIPAL4, NIPBL, NKRF, NLK, NMD3, NMT2, NOC3L, NOL10, NOL8, NOLC1, NOP14, NOP56, NOP58, NOX4, NPM1, NPTN, NRAS, NSA2,
NSMAF, NSRP1, NT5DC3, NUCKS1, NUCLEOLIN, NUDCD2, NUDT19, NUDT5, NUFIP2, NUP160, NUP62CL, NUTF2, NXT2, OLA1, ORAI2, ORC2, ORC4, OSER1, OTUD6B, OTUD7B, OXSR1, PA2G4, PAFAH1B1, PAFAH1B2, PAFAH2,
PAK1IP1, PAK3, PALM2AKAP2, PALS1, PALS2, PANK3, PAPOLA, PAPOLG, PATL1, PAWR, PCDH7, PCDH9, PCF11, PCGF5, PCNP, PDCD10, PDCD2, PDCD5, PDCL, PDE12, PDGFA, PDHA1, PDHB, PDLIM1, PDLIM5,
PEAK1, PFDN1, PFDN4, PFN2, PGK1, PGRMC1, PGRMC2, PHAX, PHF6, PHLDB2, PHOSPHO2, PIBF1, PICALM, PIGF, PIGW, PIK3C2A, PIK3CB, PIN4, PIP4P2, PIP5K1A, PITPNA, PKN2, PLA2G4A, PLAA, PLAU,
PLAUR, PLCB4, PLCXD2, PLEKHA3, PLEKHB2, PLEKHF2, PLK2, PLPBP, PLPP1, PLS3, PLXDC2, PMAIP1, PMPCB, PNO1, POGLUT1, POLE4, POLK, POLR1E, POLR1F, POLR3F, POLR3K, POMP, POP1, PPFIBP1, PPHLN1,
PPID, PPIG, PPIL3, PPIL4, PPM1B, PPM1D, PPP1CB, PPP1R12A, PPP2CB, PPP2R1B, PPP2R2A, PPP2R5C, PPP3CA, PPP3CB, PPP4R2, PPP4R3A, PPP4R3B, PPP6C, PRCP, PRDX1, PRKAA1, PRKAA2, PRKAR1A, PRKAR2A, PRKCI,
PRKG1, PRKX, PRNP, PRORP, PRPF38B, PRPF40A, PRPS2, PRRG4, PSMA3, PSMA6, PSMB7, PSMC5, PSMC6, PSMD14, PSMD5, PTCD3, PTER, PTGS2, PTP4A1, PTP4A2, PTPMT1, PTPN12, PTPN2, PTPN21, PTPRK,
PTPRN2, PTPRQ, PTRH1, PUM2, PURA, PUS3, PWP2, PWWP3B, PXDC1, QPCT, RAB11A, RAB18, RAB1A, RAB21, RAB2A, RAB3GAP2, RAB3IP, RAB5A, RAB7A, RABEP1, RABGGTB, RAC1, RAI14, RAMAC, RANBP1,
RAP2B, RAP2C, RAPH1, RARS1, RASA1, RASGRF2, RASGRP3, RB1, RBIS, RBM18, RBM25, RBM26, RBM28, RBM45, RBM48, RBMS1, RBPJ, RC3H1, RC3H2, RCAN2, RCHY1, RCN2, REEP3, REL, RELCH,
REPS1, RER1, RESF1, RETREG1, REXO2, RFX7, RGS16, RGS17, RHOC, RHOT1, RIOK2, RIOK3, RIOX2, RIPK2, RLF, RLIM, RND1, RND3, RNF103, RNF11, RNF115, RNF13, RNF138, RNF141, RNF146,
RNF168, RNF19A, RNF20, RNF217, RNF34, RNGTT, RNMT, RNPC3, RO60, ROCK1, ROCK2, RPE, RPF1, RPF2, RPL10, RPL11, RPL17, RPL22, RPL23, RPL35, RPL7L1, RPL9, RPP30, RPS24, RPS26,
RPS27L, RPS3A, RPS8, RRAGB, RRAGC, RRAGD, RRAS2, RRN3, RRP15, RRS1, RSF1, RSL1D1, RSU1, RTCA, RTN3, RTN4, RTRAF, RUNX1T1, S100A10, S100A11, SACM1L, SACS, SAMD4A, SAMD5, SAMTOR,
SAR1B, SBDS, SBNO1, SCAMP1, SCOC, SDC2, SDCBP, SEC62, SEC63, SELENOF, SELENOT, SEMA3A, SEMA3E, SENP5, SENP8, SEPTIN2, SEPTIN7, SERBP1, SERINC1, SERPINE1, SERPINE2, SET, SGMS1, SH3BGRL, SH3KBP1,
SINHCAF, SKIC3, SKIL, SKP1, SLAIN2, SLC19A2, SLC20A1, SLC22A15, SLC25A44, SLC25A46, SLC26A1, SLC33A1, SLC35D1, SLC35F5, SLC39A6, SLC4A4, SLC4A7, SLC66A3, SLC6A15, SMARCA5, SMARCAD1, SMC5, SMCR8, SMG7, SMIM15,
SMIM30, SMIM7, SMIM8, SMNDC1, SMURF2, SNAI2, SNAPC1, SNAPC3, SNAPIN, SNRPD3, SNRPE, SNRPG, SNRPN, SNU13, SNW1, SNX10, SNX12, SNX16, SNX30, SNX4, SNX7, SOAT1, SOCS4, SOCS5, SOCS6,
SORBS2, SPAG9, SPOPL, SPRYD7, SPTAN1, SPTBN1, SPTLC1, SRFBP1, SRI, SRP19, SRP72, SRP9, SRPK2, SSB, SSBP1, ST13, ST7L, STAG2, STAM, STAMBPL1, STK17B, STK24, STK39, STK4, STON1,
STRADB, STRAP, STRBP, STRN, STRN3, STX7, STXBP3, STYK1, SUB1, SUCLA2, SUCO, SUGT1, SUMO1, SUMO2, SURF2, SURF6, SWAP70, SYF2, SYNCRIP, SYPL1, TAB3, TAF13, TAF9B, TANK, TAOK1,
TAPT1, TARDBP, TASOR2, TBC1D19, TBC1D9, TBCA, TBPL1, TCEA1, TCEAL8, TCP1, TEX30, TFAM, TFB2M, TFRC, TGIF1, TGS1, THAP12, THAP2, THBD, THOC1, THOC2, THSD7A, THUMPD1, THUMPD3, THYN1,
TIMM17A, TIMM29, TIMM8A, TIPRL, TIRAP, TJP1, TLK2, TLL1, TLR4, TM4SF1, TM9SF2, TM9SF3, TMA7, TMBIM1, TMCC3, TMED5, TMED7, TMED8, TMEM126A, TMEM167A, TMEM168, TMEM181, TMEM184C, TMEM192, TMEM245,
TMEM33, TMEM47, TMEM59, TMEM60, TMEM65, TMEM68, TMEM69, TMEM70, TMOD3, TMSB4X, TMTC3, TMX1, TMX2, TMX3, TNFAIP1, TNFAIP2, TNFRSF10B, TNPO1, TNPO3, TOMM20, TOMM70, TOPORS, TOR1AIP2, TP53INP1, TPD52,
TPM1, TPM4, TPP1, TPP2, TRA2A, TRAPPC2, TRAPPC2L, TRAPPC4, TRIM16, TRIM24, TRIM32, TRIM59, TRMT10A, TRMT10C, TRNP1, TRPM7, TSC22D2, TSG101, TSLIG2, TSLIG3B, TSN, TSPAN2, TSR1, TTC1, TTC13,
TTC39B, TTC9C, TULP4, TXLNG, TXN, TXNDC9, TXNL1, U2SURP, UBA3, UBA6, UBE2A, UBE2B, UBE2D3, UBE2F, UBE2J1, UBE2K, UBE2N, UBE2V2, UBE2W, UBE3A, UBXN4, UCHL5, UFD1, UGCG, UHMK1,
UPF2, UPRT, UQCC2, UQCRB, UQCRC2, URI1, USP12, USP14, USP15, USP24, USP32, USP34, USP38, USP47, USP53, UTP11, UTP15, UTP18, UTP20, UTP23, UTP3, UTP4, UTRN, UVRAG, VAMP3,
VBP1, VDAC2, VGLL3, VMA21, VMP1, VNN1, VPS13A, VPS26A, VPS29, VPS35, VPS35L, VPS36, VPS37A, VPS50, VTI1B, WASHC2C, WASHC4, WASHC5, WDR12, WDR35, WDR36, WDR43, WDR48, WDR75, WSB1,
XPO1, XPR1, YAE1, YWHAH, YWHAZ, YY1, ZBTB1, ZBTB26, ZBTB6, ZC2HC1A, ZC3H15, ZC3H7A, ZCCHC10, ZCCHC9, ZDHHC13, ZDHHC2, ZDHHC20, ZFP62, ZFP91, ZFPM2, ZFX, ZMAT3, ZMPSTE24, ZNF148, ZNF280C,
ZNF280D, ZNF317, ZNF322, ZNF354A, ZNF365, ZNF397, ZNF451, ZNF518A, ZNF655, ZNF660, ZNF697, ZNF706, ZNF770, ZNF800, ZNG1A, ZNHIT6, ZRANB1, ZRANB2, ZRSR2, ZSWIM6, ZZZ3

Decreased expression (1248):
LOXL1, TMEM229B, VANGL1, EWSR1, TPST1, PLEKHG2, ADAMTS16, PALM, SSH3, GPC2, TRIL, MAP4, MICAL1, ZNF395, MAML3, IL33, TMEM26, PGLS, KCTD12, ZCCHC24, RPS6KB2, ZFP36L1, PSPH, NCK2, STAT1,
GLI2, TUBGCP6, EFEMP2, COL5A1, TCF7, ZFP36, HDLBP, SEC31A, ADM2, NAV1, PDK2, CHST2, GALNT5, CAPN15, COL6A2, DGCR2, SHISA2, ECI2, RASSF2, IDH2, MARS1, EEIG1, NUP188, RHBDF1, P3H1,
WWP2, LRP5, NDNF, B4GALNT4, CPXM2, FBXW5, MEFV, NPL, SEMA5B, BICC1, LYL1, ALDH16A1, CACFD1, GDF10, RNF26, OTUD5, THBS4, MMRN1, PENK, KCNE4, TMPRSS15, RNF144A, NYNRIN, SLC35B2, PSMB10,
CPA4, PCK2, PIK3R4, COXFA4L2, GTF2I, CA9, DIPK1B, GORASP2, ASF1B, OSR2, EHMT1, TRAPPC14, CD5L, SCML1, MAD1L1, SRD5A1, PRRC1, ZNF423, PTK7, GALNS, MLST8, COASY, SNRNP40, SUV39H1, KCTD19,
WDR86, C2CD2, PTGFRN, VSTM2B, HEYL, FHIP2B, CDON, CACNB3, FAM193B, TLE2, FBLN1, PODN, POSTN, ENDOV, FHOD1, GYS1, PFKM, CHRND, TREX1, GPR180, ZNF575, CLEC11A, COL6A1, SIGLEC1, C2CD5,
RCN3, MPZL1, LRCH4, FCGR1A, LSM14B, GRIK1, TNFRSF1A, MEPE, ZNF76, H6PD, ZNF48, EXTL3, PDZD4, MAU2, CENPV, LAPTM5, ENDOG, JCHAIN, ACD, STARD5, PKNOX2, ZNF250, UNC93B1, PC, DDX41,
LRRN2, PIK3AP1, PLCE1, DAG1, TP53I11, DUSP7, TMEM175, TUBB, PSMB8, CERK, MFSD12, BAALC, FBXO27, IRF7, COL20A1, RAB3D, NFIB, BRCA2, DMRT2, BPIFA1, CCDC8, RAC2, MAZ, ZFTA, CEP89,
AKNA, STRN4, SCART1, FAM174B, BEGAIN, SPAG5, PRR22, E2F2, NPEPL1, LRP3, CAPN1, ADAMTS17, CYBRD1, SLC38A10, NAV3, CD37, SPC24, FZR1, AKR1A1, WDR90, CYP26B1, CRTAP, PKDCC, ITPKB, GPSM2,
ZNF496, KCNE3, PIK3CD, RASA3, NCAPD2, ALKBH6, INTS3, COLGALT1, IGSF10, FAM162B, PRDM11, TENM4, SND1, RARRES2, NICOL1, GCN1, VRK3, GRN, PLSCR3, EMILIN1, SSC5D, CAVIN3, GTPBP1, STAB1, KCNJ8,
SLC25A10, SYVN1, KLF11, RPN2, SIX5, FBXO10, CDK16, ATP2B4, PIGQ, TBXA2R, KIF26A, LMNB1, INPP5D, ARFGAP3, SLC43A3, HERPUD1, EIF2AK3, LIG1, MTBP, ZFP41, SRPX, IGDCC4, MFAP2, IVD, ADGRL1,
PPP6R2, ARHGEF7, MLLT6, ING4, THBS2, TRABD2B, DEPDC5, TRAPPC9, MEST, POLD1, RECK, CCNB1IP1, LAMA4, IFI27L2, SEMA6C, CIRBP, TSPAN11, PLEKHM1, HIF3A, CHID1, GATD1, ANAPC5, EDNRA, ANPEP, PECR,
MMP19, ZDHHC1, SEC24D, RNF167, GON4L, PLD3, MAP3K14, ZMYM3, SRSF6, CACNB1, B3GNT9, PLOD1, SMARCA2, NTN3, PDGFRB, DDOST, SCUBE2, INCENP, POFUT1, TRAK1, INTS7, LPAR1, STRA6, TREML2, TNFRSF14,
SLC9A1, CAND2, RASAL3, PI4K2A, INKA1, TLE6, ARL2, CXCL14, UCP2, LRRC25, JAK3, MLEC, KDELR3, GNPTG, TMEM94, DYNC2I2, POLG, SYNE4, BMP1, B4GALT5, CARS2, COL1A1, BST2, LYPD2, CD82,
ARRB2, ZNF521, CAPN10, PDE9A, TROAP, ZNF652, FAAP100, NHSL2, FAM76A, DEXI, ULK2, PIK3C2B, JARID2, RAB15, POLRMT, RFC2, MBTPS1, GTF3C2, HOXD3, ZC3HAV1, ACVR1B, RTL3, SFTPB, CHAF1A, FCGRT,
EGFL6, DTX3, ADAMTS10, CPXM1, PTCH2, PACS1, TMED3, GUCY1A1, BACE1, KANK2, ST8SIA2, EHMT2, TBCD, SCYL1, AMER1, MMS19, NFE2L1, RABGGTA, IL17RC, GIMAP4, DCLRE1A, APPL2, ADAMTS4, COTL1, IGF1,
ISM1, RINL, TESK1, TMEM132C, FHOD3, UBTF, MLXIP, P3H3, ADCK5, DELE1, RSAD2, MXD3, FIBP, ELANE, COL6A5, PCNX1, EGR1, LHFPL2, PCSK5, SURF4, PRR5, WNT4, SMPD2, KXD1, SBNO2,
POLI, MMP9, POLE, NRBP2, RNF213, TSPAN15, SNCA, SNED1, SCUBE1, FMO1, GRAMD1B, TCF3, RTEL1, RNASEL, TCF25, TRIM28, GPR88, CTTNBP2, LIX1L, CACHD1, CTSB, DTX3L, UROD, DDB2, AXIN2,
ALDH18A1, HBE1, B4GAT1, JUNB, CDT1, ECRG4, RGMA, SEMA5A, NT5DC2, FGD2, ABHD12, TLE3, ACP5, RAB5B, FZD4, NFKBIZ, PLXNA3, P2RY6, PLCB3, FREM1, MVB12A, SMOC2, ITIH5, SEPTIN9, LHPP,
DVL1, FMNL3, BTBD2, TRPM5, TMEM158, SLC45A4, H1-0, WIF1, SPATS2L, MAN2C1, BCL9L, TRIM25, TAP1, LCP2, MINDY4, SDF4, ELMO2, MCM4, KEAP1, CCAR2, TIMELESS, TRPC4AP, APOD, CELA1, ANKRD39,
FERMT3, UBA7, STAT2, ZER1, SP100, CPT2, TRAPPC10, PCOLCE, COL23A1, MAPK7, TMEM100, PDGFRA, FPGS, TOE1, EGR2, TRIM66, BTD, CNOT10, GBF1, FOSB, TYRO3, SPOUT1, GPR153, COL16A1, GPIHBP1,
ANKRD23, OLFML3, C1QA, CTDSP1, IGFBP5, NTN1, PTPRF, EXT2, TAPBP, RFC3, TRIM62, BRPF3, SEMA4C, HLA-DMA, SPATS2, CADPS2, PLXNC1, RBM10, LGI2, NUP210, ZFPL1, SEC16B, DEF8, KIF26B, DOCK6,
TIPE2, CENPM, GPT2, TGM2, LTBP4, MDC1, NUBP1, EPSTI1, A4GALT, TYMS, POC1B, B4GALT2, PLEKHH3, CHSY3, USP11, TEDC2, PLEKHG1, COL8A2, LY6E, NCAPH2, OTOG, PGGHG, IFI35, FOLR2, SNCAIP,
RABL6, NTRK2, SDK2, ARSA, RXRA, HMBS, CBX6, ERCC2, GRAMD1A, ARMH3, BUB1B, ZC3HAV1L, HJURP, LTBP3, FBN2, SIRPA, DCN, DCAF5, VARS2, SAPCD2, CLASRP, ANKRD11, ESYT1, NRM, KIAA1755,
PLXND1, PAPSS1, LGALS3BP, TCF7L1, FAM89B, CCDC3, SERPINA6, EPHB2, NHS, UHRF1, WIPF1, TSPAN18, SHMT2, DCAF15, GBGT1, GGA1, SRRT, FAM167A, IRF3, NFATC2, LBP, BOC, MAN2A2, TMEM86A, UNK,
KMT2B, FNTB, MKI67, SCARA3, ARMH4, PDK1, MINDY1, FXYD1, C2CD3, PIANP, VEGFA, OBSL1, C1QTNF6, STX2, FGF21, PLXNB3, RNF31, DYRK1B, IL27RA, PARD3B, ISYNA1, RIPOR3, ABCD1, TSPAN14, GTF2IRD1,
ARFGAP1, SLIT3, NAA10, PLEKHG5, SRRM2, COL14A1, FBXL6, CENPT, SBF1, AMIGO3, CSAD, LMNB2, KIF22, ESPL1, CSF3R, MBD3, AURKB, FAM171A2, PDE7B, TOR2A, TTLL10, ARHGAP45, RETREG2, KCND1, CAPN6,
PXYLP1, EP400, ANKRD27, UBE2L6, PLD4, NBAS, HVCN1, PHKA2, PPFIBP2, HTRA3, RHOT2, CLEC14A, SSR2, CATSPERQ, DOP1B, KLHDC10, ATP5F1A, KLF14, CAMKK2, ADAR, COL26A1, TGFBI, ECHDC2, ASPSCR1, TSHZ1,
SDC1, GLI1, CSK, ADAMTS2, PUF60, RALGPS2, RBCK1, TMEM214, RCSD1, STX5, MMP15, MGRN1, DNMT3L, EVL, KCP, CDC25B, ANK1, LRRC17, AEBP1, ZBTB12, FLT3LG, SAMD14, NUMA1, MVB12B, CDCA3,
EDEM2, MAFB, RAF1, PIAS3, NLRX1, DDX39B, DNM2, STARD9, OGFOD3, PLTP, PARP1, CRISPLD2, CTLA4, PROKR1, BLTP2, AGRN, SORCS2, GAREM1, RBAK, ASXL3, GDPD2, COPE, MMP23B, RIN2, TRAF7,
NCOR2, PPFIA4, ITGA9, TVP23A, NFATC4, TCEA2, DCAF8, ZBTB45, PPP1R13B, PRUNE1, OGFR, ELF2, GLI3, PWWP3A, DCAF11, VIPR2, MED24, PYGB, TBX5, TOR3A, MED16, NAGA, XKR5, SLC2A8, HMOX2,
MED12, SOCS1, LUM, ALDH1L2, ZNF512B, ARHGEF39, TBC1D14, SLC35E1, MED9, IRX5, KIAA0319L, MTSS2, SLC7A2, NAXD, ELP3, GPX7, SLC7A7, ABI3BP, LDB2, C1orf159, AMBRA1, TBL1XR1, MOV10, COL24A1, PDZRN3,
KIF14, RALGDS, SIPA1, CCNB2, ZNFX1, R3HDM4, SALL2, RTP4, SPIDR, TXNDC5, LZTR1, SMARCC2, ATP13A2, RNF122, PLA2G15, ZNF324, TCIRG1, DNAH1, PHACTR2, MCRS1, ICAM1, ADAM33, GMPPA, ADGRG1, ATG2A,
AP1G2, MAST3, CLU, GPRC5C, ENTPD6, POFUT2, SFRP1, FMOD, MST1R, CTDSP2, ERLN, PARP9, NEK6, RFNG, SSBP4, HDHD3, TRAIP, COL6A3, THBS3, SARDH, LMAN2, CASKIN2, GINS2, PHKG2, AP3S2,
FHIP2A, PIMREG, SFRP2, BMF, TBL2, SKIC2, LLGL1, SEPTIN8, CARM1, IFI44L, STK16, MAP2K6, MACROD1, TUBGCP2, LRRC26, RAVER2, SERPINF1, NFRKB, MYPN, COL1A2, SCGB3A2, ATP13A1, CERCAM, ACOXL, COL27A1,
CDC42EP4, CNTFR, GLB1, COQ8B, SLC38A5, ROR1, FKBP11, GPC1, SCARA5, ISLR, THEMIS2, SEMA3F, YPEL1, CFP, KIF2C, FAM234A, ARSI, THSD4, SCAP, SESN3, LIFR, MOGS, LPCAT1, CDKN2D, ADGRA2,
RUNX3, PAN2, MAN2B2, CEBPB, ABCC3, RHOBTB1, R3HDM2, C1QTNF2, ADAM8, ANKS1A, TPCN1, ZNF362, APOBEC1, NCOA3, TWF2, ARID2, LIG3, TMEM131L, CENPA, STXBP2, COL6A6, RUSF1, EVC, SERPING1, PXMP4,
CCDC167, VAMP5, SLC50A1, ZNF446, SLC16A2, TBC1D9B, PARP12, PKIG, NELFB, CDKN2C, CC2D1A, EFHD2, MEGF6, CLMP, CASZ1, CNOT3, MRC2, HAUS4, S1PR3, HMGXB4, PPP1R16A, N4BP2, HDAC6, CHAF1B, HPS1,
FZD2, ADAMTS3, DENND1A, MAP4K2, MCM5, RCBTB2, AGBL5, IL16, CTSZ, ZNF628, PDGFRL, NR1H3, NSMF, TBC1D10B, VPS9D1, MARVELD1, CLSTN1, GTPBP2, SGSM3, NFATC1, VARS1, MSTO1, LGR5, PLBD2, IGFBP4,
OLFML1, C1QTNF1, STEAP3, ABCC9, BRDT, TRPM4, ALAD, LENG8, C11orf68, PROSER3, MRPL14, GLG1, OAF, PARP14, RAB3IL1, H1-10, CD248, CASP2, NEURL4, TRIB3, DENND4B, IER2, ISG15, HSD17B1, EFNA1,
MSH5, THRA, PPIL1, CACNA1G, DCAKD, KMT5C, HELZ2, TENT5C, DXO, CABLES2, GPAM, PIK3R2, TBX4, FOXK1, PTH1R, SMG6, MYLIP, RFTN2, YARS1, CRTC3, IGFLR1, SACK1D, UBE3B, PLPPR3, ANKS6,
FLYWCH1, MYD88, TMEM119, ERI3, CDH8, LRRC45, ZNF598, ARHGEF2, GLE1, CHKB, SEC61A1, SKIDA1, CREB3L1, PHETA2, TMEM107, EDC4, DCTN2, STRADA, CABIN1, HS6ST1, DNAJB12, ZMIZ2, GREB1, BEND5, BLVRB,
ZNF236, ZNF467, ARAP1, NCF2, PRICKLE3, ETS2, MAF, TADA3, LIX1, TMEM250, FGFR1, SHFL, SYNPO, RNPEPL1, IRF9, ICOSLG, RNF157, C5orf15, MYO7A, STAG3, MEGF8, HAUS5, LIPE, DNTT, CAPN5,
ACCS, REX1BD, WDTC1, EXOC7, SVIL, SLC1A5, DNMT3A, KDELR1, CYREN, CARS1, ANAPC2, PREX1, CMPK2, TREM2, BAHD1, STAT3, CBX4, CHST3, KRT84, RTL1, PTPN18, KLHL29, DDX24, C19orf38, TACC3,
BCL3, SMARCD2, DNM1, NLGN2, C1QB, ATXN7L2, MDGA1, CPT1B, ST6GALNAC6, UBFD1, RFX2, RECQL4, LRRC15, KANSL3, FNDC4, SOCS3, CLMN, IFFO1, APCDD1, TMEM176A, PHYH, YIPF3, ADAMTSL3, PIGT, CTSG,
TMEM213, STARD8, RGS1, TNRC6C, POLD2, FXYD6, FGFRL1, C1QC, PYGO1, DPYSL4, BMP7, MUC1, GNA12, DIS3L2, CRAT, LMBR1L, TNFSF8, TNS2, SLC7A5, ACSF2, DCHS1, AXIN1, CALCA, CBFA2T2, NKD1,
ZBTB47, USP21, ADAMTS14, TEDC1, ARF5, JAM3, GGT5, HDAC10, RILPL2, COL18A1, IGFBP3, NISCH, NELFE, RCOR2, PEX6, MILR1, RIBC2, SCRIB, MYG1, MDFIC2, L1CAM, ASAP3, PSMB9, UNC5CL, MAGED1,
ORAI3, STAT5B, NPHP3, ARHGAP39, APOBEC3H, TEAD2, DHX58, GABPB2, PLEKHA4, BMP3, SMTN, C3orf70, CLN6, KCNH2, MMP11, EGFLAM, EMILIN3, TP53I13, NCKIPSD, RNF216, ITGBL1, SMO, COPZ1, PODXL2, GFRA1,
PRICKLE1, GSTT1, ADCY7, DALRD3, COG7, MYO9B, ARHGEF40, FOS, COL3A1, ZNF354C, CRIP1, SCAF4, PTOV1, TBC1D2B, VANGL2, ERBB2, GAMT, DLK1, SGCB, KIAA1549, AUTS2, HR, GMPPB, MXD4, YIF1B,
C1orf116, ADAMTS7, NUMBL, MAMSTR, USP18, SLC6A9, ELMOD3, DGKZ, PRKAG3, CMKLR1, HIP1, HUNK, PTPRS, RRBP1, METRN, CCDC159, IRF8, ADGRL2, CDHR5, PCNX3, TRAFD1, PHAF1, STON2, CD300A, ZBTB22,
SLC2A10, MACROH2A2, IGSF3, CBX2, PYCR1, MFAP4, SH3PXD2B, NDE1, PHGDH, ERG, PELO, WIPI1, NFIA, MAGED2, PAPSS2, POMT1, IL11RA, MAN1B1, LRIG1, ARHGAP32, SSPN, PFKFB4, CIZ1

Study: GSE124375
Link: https://rummageo.com/term-search?q=GSE124375
